Organism: Rattus norvegicus
Source: Enrichr library DrugMatrix
Set type: genes differentially expressed in rat or human cells and tissues after a compound
Resource: https://ntp.niehs.nih.gov/drugmatrix/

Up-regulated or higher (295):
Trim63, Ctnnal1, Nfib, Lsm5, Psme1, Hadh, Rack1, Hspb8, Fmc1, Fyttd1, Mpp1, Mrpl4, Atp5pb, Tpm1, Plpp7, Atp5f1a, Lypla2, Snrpb, Tsc22d4, Rps11, Ndufs2, Ndufb5, Gpx3, Hltf, Retsat,
Etfb, Cox8b, Laptm4b, Ldhal1, Tmem256, Cd63, Acot13, Raly, Pcca, Mrps15, Mlip, S100a16, Chmp5, Nisch, Cxcl11, Ywhae, Psmd11, Ptpn3, Tnf, Psma5, Rfc1, Ndrg4, Plec, Lamtor2, Agl,
Rheb, Ywhah, Ndufb8, Mif, Cdip1, Gmpr, Mrpl18, Cisd3, Rab11b, C1qbp, Cpt2, Slc25a3, Slc38a2, Vegfa, Habp4, Rps8, Alas2, Eif2s2, C7h8orf82, Dsp, Mrps35, Nr1d2, Dohh, Rpl35a, Hrc,
Atp5f1d, Ankrd13c, Usp28, Luc7l2, Pitpnb, RGD1564906, Nme2, Son, Sulf2, Mrpl43, Decr1, Usp38, Wbp2, Psma6, Ndufv2, Mpst, Scp2, Mrpl17, Ybx3, Cdh13, Gpc1, Swi5, Chd4, Cav1, Rpl21,
Bud31, Cacna2d1, Vim, Mybpc3, Ccng1, Psenen, Atp6v1f, Tcf4, Psma2, Tmem11, Akt1, Arl8b, Rpp14, Acadvl, Wdr83os, Psmc1, Suclg1, Rbm17, Rps20, Mfn2, Gstp1, Ehd4, Lman1, Trak1, Actn2,
Nap1l4, Idh3g, Immt, Pgk1, Cox5a, Mmp14, Plcg1, Gbe1, Sod1, Hmgn1, Dnajc8, Ddx50, Ldaf1, Bcas2, Sumo3, Cstb, Chchd3, Samm50, Hk2, Mfn1, Pole4, Ugp2, Bpnt1, Anapc5, Babam2,
Zfp36l2, Emc10, Cfl1, Uqcrc2, Cpt1b, Lrpprc, Kmt5c, Col6a1, Cd1d1, Dusp7, Kcnip2, Csnk1d, Irf2bpl, Dus1l, Alas1, Psmc5, Cyb5b, Trim35, Tle5, Eif5b-ps1, Pgm5, Pts, Synj2, Pdk1, Polr2f,
Crat, Ap2m1, Ldb3, Cidea, Mrps30, Fahd2a, Rangrf, Arl2bp, Myl3, Smpd1, Mrps28, Tnnt2, Ndufb7, Bpgm, Sar1b, Ppp1cb, Scn1b, Sparcl1, Slc29a1, Pdp1, Rpl12, Vegfb, Nfe2l2, H1f0, Arhgef7,
Chpt1, Tnni3, Cdc42, Mrpl27, Col6a3, Sparc, Nit1, Psmd6, Nit2, Psmb4, Ddit4l, Hccs, Dusp11, Rpl32, Nnt, Obscn, Ivd, Gclm, Selenoh, Bhlhe41, Rtl8a, Aldh6a1, Hspa5, Ltbp4, Acat1,
Tbca, Doc2g, Mrpl45, Rps10, Eci3, Rnf10, Rsl1d1, Ppp3ca, Eef1g, Nudt4, Fam162a, Mdh2, RT1-DMb, Eif5, Ints14, Slc25a4, Mtarc2, Rps17, Nek9, Cops9, Ndufs7, Atp2b1, Coq3, Memo1, Ucp2,
C19h1orf198, Zfand6, Lhfpl6, Qki, Uqcc2, Pmpca, Spop, Wdr1, Tmem65, Uqcrh, Man1c1, Ndufa3, Kcnb1, Fundc1, Dync1li2, Slc4a1ap, Fgf9, Pxmp2, Vdac2, Rnasek, Flna, Rrbp1, Mmp2, Sdcbp, Cep19,
Nexn, Coq7, Atp5mf, Rbis, Mrps23, Tmem69, Mavs, Cops4, Ndufs6, Timm10, Prdx2, Gadd45gip1, Tubb4b, Coa5, Vwf, Rpl6, Cd74, Acaa2, Pccb, Me3

Down-regulated or lower (305):
Abcf2 Abi3bp Abra Abtb2 Acad8 Acadl Acta1 Adam15 Adamts1 Adora3 Adprhl1 Ahdc1 Ak3 Akr1a1 Akr1b1 Alpk3 Amhr2 Ankrd9 Anp32e Anxa5 Aoc3 Apoo Araf Armc10 Atad1
Atf3 Atp1b1 Atp5f1c Atp5mc1 Atp5mc2 Atp5mc3 Atp5po Baiap2 Banf1 Bmal1 Brd2 Bsg Btg2 C20h6orf136 Canx Capn15 Card19 Casq1 Cavin1 Cavin2 Cavin3 Ccdc47 Ccn2 Ccnd2 Cd36
Cd48 Cdkn1a Cebpd Chst10 Churc1 Ciapin1 Cisd1 Cited4 Ckm Clpp Clpx Cmc1 Col4a5 Col5a1 Col5a3 Copa Coq10a Cox10 Cox14 Cox17 Cpeb4 Cr1l Creg1 Cryab Cs
Csde1 Csrp3 Ctbp1 Cul3 Cycs Dab2ip Dapk1 Ddx27 Ddx6 Dennd5a Depp1 Dmac1 Dnaaf9 Dot1l Echs1 Efr3a Egln1 Eif2s1 Eif3a Eln Esam Etf1 Faap24 Fabp4 Fermt2
Fhl1 Fhl2 Fkbp1a Fos Fth1 G0s2 Gadd45a Gapvd1 Gda Gdi2 Gfm1 Gja1 Glod5 Glul Gpihbp1 Gsta2 Hadhb Hipk1 Hmga2 Hnrnpk Hopx Hrg Hspa8 Htra3 Ibsp
Id3 Igfbp5 Ing4 Inhbe Iqsec2 Isg20l1 Itga7 Itgb1bp2 Itm2c Ivns1abp Jun Kank1 Kcna2 Kcnk3 Kcnt1 Pnp Kmt2b Lamp1 Lamtor3 Ldha Ldhb Lix1l LOC120101643 LOC685548 Lum
Lzts2 Macrod1 Maf1 Map2k1 Map4k3 Mcrip2 Mgat3 Micos10 Mims1 Mpc1 Mrfap1 Mrpl15 Mrpl28 Mrpl42 Mrpl53 Mrpl9 Mrps24 Mrps5 Mtch2 Mtus1 Myadm Napa Naxe Ndel1 Ndufa10l1
Ndufa5 Ndufaf8 Ndufb10 Ndufb11 Nedd4 Nipsnap1 Nlgn2 Npm1 Nptxr Nsa2 Ntmt1 Otud4 Oxa1l Pabir1 Pacsin2 Palm2akap2 Pcna Pcsk6 Pdk4 Pdlim3 Pecam1 Pecr Penk Perp Pfdn1
Pfdn5 Pgam1 Pgap6 Pkdcc Pklr Pkp2 Pla2g5 Plaa Plat Pln Pmp22 Pnpla2 Pop5 Popdc2 Ppm1b Ppp1r3c Ppp2ca Ppp2r1b Prc1 Prp2 Prps1 Psma1 Psmb2 Psmb3 Psmb7
Psmc4 Psmd13 Rab11a Rbpms RGD1561181 Rgs5 Rhoa Rhoc Rhot1 Rmnd5a Rock2 Rpl10 Rpl39 Rps15 Rrad RT1-Da S100a4 Scfd1 Schip1 Scn4a Scn7a Sec11a Selenof Selenop Serpini2
Sert1 Sh3bgr Slain2 Slc2a4 Slc30a9 Slc4a3 Slk Sln Slpi Sltm Smad5 Snx3 Sod2 Sorbs1 Sorbs2 Stip1 Stx17 Stx6 Tacr1 Tcp11l2 Timm17a Timp4 Tln1 Tmcc2 Tmem134
Tmem147 Tmem14c Tmem150a Tmem50b Tmpo Tnfrsf12a Tns1 Top1 Tpd52l1 Tpm2 Tpm4 Tppp3 Tprg1l Tpt1 Trim28 Tsc22d3 Tspan3 Tspan8 Txn1 Txnip Ube2b Ube2f Ubl4a Ubr4 Unc50
Wbp1l Zbtb7a Zfp330 Zfp36l1 Zfx

Gene list: Papaverine-69 mg/kg in CMC-Rat-Heart-5d
